# MCF7 RUXOLITINIB 100NM 24H

Organism: Homo sapiens
Source: Enrichr library Sciplex Drug Perturbation Signatures 2025
Set type: genes differentially expressed after treatment with a drug or compound
Resource: https://jaspar.elixir.no/

Up-regulated or higher (498):
ABHD3, ABTB2, ACBD6, ACTG1, AKR1B10, AKT1, ALKBH4, ANAPC11, ANKFY1, ANKRD6, APOD, APOLD1, APP, APPBP2, APRT, ARHGAP10, ARHGAP26, ARID1B, ARL6IP1, ARMC9, ARPP19, ATF5, ATG7, ATL2, ATP13A2,
ATP5F1B, ATXN7, AUH, AURKA, AUTS2, BAZ2A, BCAS3, BCL2, BICD1, BICD2, BIRC6, BMPR1A, BNIP3L, BRI3BP, BSG, BTBD9, BTN3A3, CA12, CACNA1D, CACNG4, CAMSAP2, CAP1, CAPN2, CAPNS1, CARMIL1,
CCDC125, CCDC149, CCDC6, CCNI, CD151, CD44, CD47, CDC37, CDK19, CDV3, CENPE, CHD9, CHMP1A, CHMP2B, CLDN3, CLDN4, CMIP, CMTM6, CNBP, CNNM2, COL18A1, COL4A5, COMMD1, COPE, COX4I1,
COX5B, COX8A, CPSF6, CREBBP, CST3, CTSD, CUL1, CXXC5, CYB5B, CYP20A1, DARS1, DCAF11, DCAKD, DCLRE1C, DCXR, DDI2, DDX46, DDX56, DEPDC1B, DFFA, DIDO1, DIP2A, DLGAP3, DMWD, DNAJC22,
DNAJC5, DNM2, DOCK10, DOK7, DSCAM, DSTN, DSTYK, DUSP16, ECHS1, EDA, EEF1A2, EEF2, EEIG2, EFL1, EHD1, EIF3E, EIF3K, EIF4A1, EIF5AL1, ELOF1, ENAH, ENO1, ENSA, EPHA4, EPRS1,
EPS8, ERBB3, ERGIC3, ERH, ERI3, EXOC7, EXOSC5, FAM120A, FANCC, FBXL20, FBXO34, FBXW11, FDPS, FGD4, FKBP4, FLNB, FOCAD, FRMD5, FRMPD1, FUS, FZR1, GAB2, GAPDH, GBE1, GMDS,
GNAQ, GNB1, GNPDA1, GPHN, GPRC5C, GPSM2, GTF2IRD1, H1-10, H2AJ, H2BC8, H3-3B, HACL2, HERC1, HMG20B, HNRNPAB, HNRNPD, HNRNPF, HNRNPU, HSP90AA1, HSPB1, IDI1, IGSF1, IMMP2L, IMMT, INF2,
INTS4, ISG20, ITCH, IVD, JARID2, JPT1, KANTR, KCMF1, KIF11, KIF14, KNTC1, KPNA2, KRT19, KRT8, KTN1, LARP4B, LCORL, LDLRAD4, LGALS12, LGALS3, LITAF, LMX1B, LOC102724023, LOC112694756, LONRF2,
LPP, LRCH3, LRP8, LRRC58, LRRFIP1, LSM3, LYST, MAP2K2, MAP4K3, MAPK1, MAST4, MB21D2, MBOAT2, MBTD1, MCM7, MEPCE, MGST1, MICU1, MISP, MLLT10, MLPH, MNAT1, MPG, MRPL11, MRPL13,
MRPL57, MRTFB, MSH3, MSI2, MTCL2, MTF2, MTRES1, MUC16, MYBL2, MYH9, MYL12A, MYL12B, MYL6, MYO10, MYO1E, MYO5C, MYO9A, MZT2B, NALF1, NBPF19, NCOA3, NDUFB11, NDUFB4, NDUFB7, NDUFS8,
NELFB, NF1, NFATC3, NFE2L2, NHERF1, NHSL1, NIPAL2, NME3, NPDC1, NQO1, NR2C1, NR4A1, NRDC, NRF1, NUBPL, NUCKS1, NUP155, NUP210, OCIAD1, OXSR1, PA2G4, PAPSS2, PARD3, PARP4, PBX3,
PCNA, PCSK6, PDE8A, PDZD8, PER3, PFKL, PFKP, PFN1, PGRMC1, PHB1, PHF14, PI4KA, PIGX, PIK3R4, PIP5K1A, PITPNC1, PKN1, PKNOX1, PLA2G12A, PLEC, PLEKHA5, PMEPA1, POLR1B, POTEF, PPDPF,
PPP1CC, PPP1R7, PPP4R3B, PRDX5, PRKCD, PRKCE, PRKD3, PRMT1, PRPF8, PRR11, PSEN1, PSMB4, PSMD8, PTPRA, PTPRK, PTTG1IP, QRICH1, QSER1, R3HDM2, RABGAP1L, RACK1, RAN, RASSF8, RBL1, RBM3,
RBM41, RBM6, RBMS1, RBMX, RCC1, RCC2, RCOR1, RDX, RERE, RHOA, RHOBTB3, RICTOR, RNF130, ROBO1, RPL11, RPL12, RPL14, RPL15, RPL18, RPL18A, RPL19, RPL23A, RPL27, RPL27A, RPL28,
RPL3, RPL30, RPL31, RPL32, RPL34, RPL35, RPL37A, RPL38, RPL39, RPL5, RPL7A, RPL8, RPL9, RPLP0, RPLP1, RPLP2, RPS11, RPS12, RPS14, RPS15, RPS16, RPS17, RPS18, RPS19, RPS2,
RPS20, RPS21, RPS23, RPS24, RPS25, RPS29, RPS3, RPS7, RPS9, RPSA, RRP1B, RSL1D1, RSL24D1, RTRAF, RUSC2, SAMD4B, SCARB1, SCRN1, SCYL2, SDK1, SEC24A, SEMA3B, SF3B2, SFXN5, SH3D19,
SH3GLB2, SHLD2, SHQ1, SINHCAF, SLC25A13, SLC25A3, SLC25A5, SLC7A5, SMG6, SMURF2, SNRK, SNRPD3, SOS1, SPOPL, SRP72, SRPK2, SRSF1, ST8SIA4, STAG2, STAU1, STC2, STK40, STRBP, STX8, SUCO,
SUGP2, SULT2B1, SUPT4H1, SYPL1, TAB2, TAF3, TAGLN2, TBC1D2, TBCA, TBCB, TBL1XR1, TCF12, TCF7L2, TENT2, TFF3, TGFB1, THADA, TK1, TLN2, TMCO1, TMED2, TMEM120B, TMEM132A, TMEM164, TMEM184A,
TMEM64, TMEM9, TMF1, TMSB10, TOP2A, TPD52L1, TPI1, TRAF3, TRIM28, TRIM4, TRIP4, TUBA1B, TUBB, TUBGCP5, TUFM, UBA52, UBB, UBE2D3, UBE2G1, UBE2K, UBE2Z, UBL4A, UBR3, UMPS, USP48,
UTP14A, UTP4, VAMP8, VAV2, VPS72, VTI1A, WDR20, WDR33, WDR70, XIAP, XRN1, YDJC, YES1, YME1L1, YWHAQ, YY1, ZFAND3, ZMIZ1, ZNF331, ZNF592, ZNF710, ZNF718, ZSWIM5

Down-regulated or lower (498):
BAZ2B, PCDH7, RNFT1, SLC7A2, SRSF4, CEP350, RPN1, TMEM131, TGOLN2, GPBP1, CLN6, CHURC1, SERPINA2, LMTK2, NCOR1, ENOSF1, HERC2, KMT2A, STAT1, CAMKMT, FAF1, CRY1, SRRM2, MESD, SEC11A,
SNX9, OPA3, DYNC1H1, GATA3, MECOM, RIGI, CALM1, CLASP2, CD9, CNNM4, PHIP, TRAPPC9, MYADM, THOC2, RABGAP1, HLA-E, LRMDA, LMBR1, NEBL, MAP3K1, IGF1R, CAMSAP1, ROCK2, KDM3B, SREBF2,
ROCK1, USP8, ARHGAP35, JAK1, MSH2, DSPP, PRRC2C, NSD3, USP25, HSPD1, PXDN, SPECC1, TRPS1, RB1, PAPOLA, HOOK2, TRIM33, BMPR2, XPO1, ESYT1, THBS1, SSBP2, CD58, LPGAT1, NVL,
EIF4G3, ZNF148, CYB561, UBE4B, SAMD12, RAB7A, SCD, CPAP, DHX36, FNDC3A, CLIC4, SECISBP2, BPTF, MARK4, SEMA3C, TIAM2, SPINT2, UBTF, IQGAP1, HIVEP3, TMEM87A, C2CD3, RNF213, TFF1, ERBIN,
LATS2, EVL, WNK1, TOM1L2, PTPRE, USP9X, EPB41L5, IPO7, HSF1, UBE2E2, TPM4, CENPP, TNPO3, TBC1D9, TENM3, MAML1, PAWR, FHIT, PPP4R1, EPHA7, KDM2A, CUX1, TCERG1, MCC, RAPGEF1,
TAF15, DIP2C, PDS5B, GEMIN5, DCPH1, ZNF638, PPP1R12B, BDP1, MIA3, SPTBN1, PARP14, ITM2B, PPP1R13B, CCN5, XPR1, CUL3, CCSER1, USP34, AKAP8L, CRK, STOX2, EIF4G2, RBM47, ACTN1, ABCA12,
ZNRF2, PARD6B, SYT1, PRRC2B, ZFR, TMPO, LGALS3BP, GSE1, DDAH1, RBBP6, TPM3, F11R, NMD3, SYNE2, HPRT1, ADAMTS19, POLG2, MACROD2, FRMD3, PLXDC2, EIF3A, DCAF10, SLC4A7, TFDP2, PREX1,
KMT2C, MKI67, PRPF6, PIK3C2A, AREG, SLC6A4, ISG15, YIPF6, COP1, ZFHX3, GATAD2B, CNKSR3, NSMCE2, ZMYND8, DNAAF9, LYPD3, IP6K1, HMCN1, SENP5, IFI6, ZC3H14, ABL1, POLA1, LNPEP, TRAPPC10,
UTRN, PIK3CB, ERC1, EIF4G1, VMP1, MED13L, TMEM150C, KLHL28, DCDC2, IFITM3, MAPK8, CLINT1, RPS6KB1, PARN, HELZ2, N4BP2L2, PHC3, WDR37, PIGM, RAB22A, YWHAB, MFSD11, P4HA1, ADAM10, CPA6,
VPS53, ATAD2, SLC1A5, ILF3, DAAM1, CACNA1C, BMP7, STK38, KDM3A, SUMF2, REST, ATRX, PRKCSH, COA1, FGF13, MPP7, CKAP5, ATAD5, OSBPL10, INPP4B, SMYD3, USP32, TANC2, MAP7, NRIP1,
NOP58, MALRD1, ARRDC3, PPP2R5C, NR6A1, CNPY2, ATXN3, ATP6V1A, HDAC8, ENPP1, LRP1B, CHD1L, TMEM178B, NTN1, SRGAP1, APBB2, UBE2G2, SPTSSB, EIF2AK2, CILK1, MAML3, SFSWAP, SLC4A10, REPS1, KIF4A,
BRWD1, TAC4, DDB2, RRBP1, USP6NL, EMCN, MBTPS1, LRPPRC, LARGE1, EIF3H, YAF2, SPIDR, UBE3C, FNBP4, TOP3A, PPIB, POLR2A, PPM1E, LYPD6B, SOS2, ALCAM, HACD2, ITPRID2, ZNF654, WASF2,
ATF7IP, ABHD2, ASH1L, UGDH, PTK2, MDM2, RBM39, CELSR2, TRIM25, CIAO1, UVRAG, CELF1, HDGF, SCAPER, GOLGA4, RMND1, PACS1, SLC35E1, EML1, CEMIP2, HERC6, GNA14, PPP2R2A, LRBA, SLC39A6,
DNAJC1, CBFA2T2, AHCTF1, SKA2, NOS1AP, LIMK2, FCHO2, PTBP3, TASP1, RALGAPA2, SMURF1, RC3H1, SRBD1, GPC6, CSTPP1, ITPK1, SPOP, ERBB4, DDX42, SON, ANAPC10, DENND1B, MACF1, PRLR, TOR1AIP2,
COG8, TPRN, CHD6, CHD8, PNISR, KRT18, NEDD4, HMBOX1, IGFBP5, RALGAPA1, SENP6, ADAT1, MYO1B, PDXK, TPD52, VAV3, TOP6BL, BRD4, CSDE1, PMP22, NCOA1, IFI27, ZBTB7A, GOLGB1, ZNF821,
CCAR1, COG5, MCM4, PICALM, GTF3C1, IRF3, KDELR1, PDSS2, GGA2, RHPN2, SGCG, ADCY9, PIEZO1, GREB1, NOTCH2, CALCR, VSIG10, BRIP1, GFRA1, SCLT1, SNX14, TBC1D5, JMJD1C, GLYR1, TOP1,
SERBP1, TRIM56, ADGRV1, MBOAT7, LDLR, BAZ1A, WASHC5, SPAG9, PRKDC, JUP, ADIPOR2, FAM91A1, NR2F2, PCNX2, FOXP1, PPP4R3A, DPP8, CCDC170, EXOC4, MMAB, XRCC5, TBL1X, DYNC2I2, FBXO11, SCAF8,
NT5DC1, ITGAV, MDGA2, OLA1, NUP107, MYO6, CMTM4, MTSS1, WWP1, H2AC6, ZNF516, TAOK1, FNBP1, HM13, ZMYM2, MAGI3, TUBGCP2, SLC12A2, DHX30, SH3RF1, XBP1, SMARCA2, ARID4A, TUG1, SBNO1,
WWOX, SAP130, DIAPH1, HS3ST3A1, MBD4, HMGN1, KRT80, DLC1, SMARCA4, IQSEC1, PPM1D, MED13, PCYOX1, HS6ST3, ADNP, GFPT1, PACS2, CAPZB, ARTN, PPP1R10, TBC1D9B, GLG1, RPTOR, TLK1, MACC1,
RRP12, RFWD3, BRD3, GPR137, ELL2, HECW2, IL17RA, PLCB1, ABR, SHANK2, TOMM20, TNRC18, ATXN1, ATP2B1, GPATCH2, TRIM37, TSC2, TASOR2, ULK1, GSTO2, SLC24A3, SPPL2A, ADGRG6
